Organism: Homo sapiens
Source: Enrichr library LINCS L1000 Chem Pert Consensus Sigs
Set type: genes differentially expressed after treatment with a drug or compound
Resource: https://maayanlab.cloud/sigcom-lincs/#/Download

Up-regulated or higher (249):
ABCA3 ABL1 ACP5 ACTA1 ADCY2 ADIRF ADO AGR2 AGT AIP AKR1C1 AKR1C3 AKT1 ALDH1A1 AMPD1 ANAPC2 APOA1 APOC3 APOH AQP1 ARPP19 ASMTL ATP2A1 ATP6AP1 BASP1
BCAM BMP4 C5 CAMKK2 CAVIN1 CCL19 CCND2 CD8A CDC20 CDH5 CDR2L CHEK1 CHERP CHGB CLDN1 CLIC3 CLIC4 CLPX CLTC CNPY3 COG2 COL4A5 COL4A6 CORO1B CRIP2
CRP CRYAB CSRP3 CST3 CSTF2T CTBP2 DAAM2 DAPK1 DNAJA3 DPP4 DPT DSG3 DUOX2 EFNA1 EIF3B ENPP2 ESR1 EVL EXOC3 FARP1 FBP1 FXYD5 G6PD GALNT3 GALNT7
GATA3 GATA6 GC GGA1 GGT1 GJA1 GNA11 GRWD1 GSTA1 GSTA4 GSTP1 GUCY1A1 HAVCR1 HDC HGD HMG20B HMGCS2 HPGD HPN ID1 ID4 IFNAR1 IGFBP2 IGFBP4 IGSF3
IL32 IMPA2 INHBB JADE2 KCNK3 KLC2 KLHL9 KLK10 KLK11 KLK5 KRAS KRT17 KRT18 KRT19 LASP1 LGSN LRP2 LSR MAEA MAN2C1 MAP7 MED24 METRN MLF2 MRPS2
MSMB MYH2 MYL2 MYOT MYRF NAT1 NDNF NDUFV1 NELFB NES NFATC1 NFKB2 NME4 NNMT NPR3 NTS NXN OBSL1 ODC1 P4HTM PACS2 PAWR PBK PCGF2 PDCD6
PDE4D PDZK1 PEX6 PFKM PFN2 PGC PLA2G7 PLEKHF2 PLK1 PLSCR3 PLXNB2 PMP22 PMPCA PON3 PPP1CA PRC1 PSMB3 PSMD3 PTPRM PYGM RAB1B RAB20 RABAC1 RAD23B RASIP1
RBM47 RBPMS RERE RGS13 RGS5 RHOA RIN2 RNASE1 RTL8C RXRA S100A10 S100A6 SASH1 SCGB1A1 SCGN SDC4 SEC16A SEC24C SELENOP SERPINB6 SFTPA2 SFTPB SFTPC SFTPD SHLD2
SLC25A46 SLC27A2 SMAD1 SNRNP70 SOCS1 SOSTDC1 SOX9 SPAG6 SPR SPSB3 STAP1 STUB1 SUV39H1 SYNGR2 TACSTD2 TCF4 TENT4A TEX10 TFEC TFF1 TFF2 TM4SF1 TM4SF4 TMEM14A TMSB15A
TNFAIP1 TNFRSF21 TNNC1 TNNT1 TPD52L2 TPH1 TPSAB1 TPSB2 TRIM28 TSPAN6 TTN TUBB4B TUBGCP2 TXNDC9 TYMP UBE2C UBE2S UBE2Z UCHL1 VAMP8 VCAM1 VPS72 ZFP36L2 ZMIZ2

Down-regulated or lower (248):
ZNF721, CEPT1, TRAM1, SARAF, IGFBP5, ANKRD11, LTBP1, MCL1, HSD17B11, HSPA13, AIDA, CCNL1, AMPD3, ARHGEF40, ANK2, IFRD1, FCGR3B, HMOX1, STOM, FYB1, DCTN4, PHLDA2, MDK, SLC35G2, LYPD1,
VDR, CRABP2, LRP4, PTX3, TFPI, TNFRSF10B, CXCL12, PLIN2, ACKR3, EGR3, GPM6B, PIK3C3, SDCBP, AKAP12, CEACAM7, SERPINA5, PHLDA1, MSX1, ASAP1, METTL5, JAG1, LOX, TMEM63A, ADIPOQ, PDGFA,
RUBCNL, CHI3L1, TCF7, TUBB2B, UBE2E3, CNIH4, TMEM45A, CYP1B1, DNAJB9, MAP1B, MMP3, PLEKHB1, STK39, CEACAM5, HBB, ALOX5AP, EIF5, RCAN1, IFI6, NRIP3, ACVR1, ALDH1A3, NRN1, MDM2, DNAJB4,
GLUL, THBD, SMAGP, RNASE2, PGK1, DHRS9, PRKCA, SCD5, ISG20, FNBP1L, SCG2, S100A8, DOK5, RCN2, ZNF611, TMPRSS4, STAT3, ATP10B, STX1A, TSPYL5, CDH2, SYBU, FRZB, SERPINA3, MSMO1,
ZNF586, SLC35E3, BCAS2, SCD, OPHN1, CTNNB1, HNRNPH1, SKAP2, ADM, SLC39A8, DEFB1, ARHGAP32, CD36, MGLL, RBM26, GOLGA8H, TAC1, KPNB1, MFAP3L, PADI2, RUNX1, FAM13B, SELL, COCH, CEACAM6,
ELOVL2, GBP2, CXCL1, AKIRIN1, HSPH1, TFRC, CYB5R2, RNASET2, LEFTY1, HERPUD1, DLK1, CES3, NR1I2, RNASE3, NAE1, ZNF160, PLAC8, CANX, MAP1LC3B, CHPT1, ZNF652, SLC25A37, COXFA4L2, CD3D, CCNB1IP1,
ITGAE, TMX4, SNAI2, HMGCS1, DDIT4, ZNF562, INSIG1, TGFA, CASP2, CTSL, PARP2, SATB2, RNF167, CDH3, ZNF654, TAGLN3, STEAP3, PNN, RAB29, OXTR, CXCL14, PEG3, HLA-DQA1, ADORA2B, CD55,
MKNK2, ASAP2, EIF5A, LY96, UBR7, R3HDM4, CDKN1A, ZNF195, THBS1, CLEC2B, HNRNPL, ATP8B1, CLDN10, ITGA4, CTSK, SLC5A6, HAUS2, SSR3, PLAT, NPIPB3, LYST, LAPTM5, GOLGA8A, CBR3, PLBD1,
CFD, SV2A, SEL1L3, SRPRB, CEACAM1, DHRS3, CCL20, PRKCB, WEE1, SPRY2, NPTX2, CXCL8, FABP7, CERS6, DKK3, IL6ST, PER2, CEMIP, NVL, G0S2, CLC, GNAS, PRKAR2B, S100B, FADS1,
WSB2, NUTF2, TCL1B, ARHGEF6, GMFG, OSTF1, CKLF, IL1RAP, PNMA2, GDPD5, CSTA, LOXL2, RBP1, NT5E, SPRY4, UPP1, RGS17, RCOR3, P2RX5, NPC1, SERINC5, GLRX, DDIT3

Gene set: SA-422830
